Organism: Homo sapiens
Source: Enrichr library RNAseq Automatic GEO Signatures Human
Set type: genes differentially expressed between conditions of a GEO RNA-seq study

Up-regulated or higher (250):
ACP2, DNAJC6, PADI2, ZNF274, LRRC8A, PICALM, TVP23B, MOK, DPP3, ERCC6, POMT1, FLG, KIRREL3, ALG1, MAN2A2, ITGA3, HOXB2, SDSL, BTN2A1, CYB561D2, DUSP8, ADGRE5, CRELD2, SPINT1, P3H3,
SLC35B2, PMPCA, RCN3, FLNB, TMEM161A, C11orf24, TMEM184B, COX17, AP1B1, ANKRD1, ETFA, SELENOS, TNIK, KCNC3, PPP1R13L, SLC25A39, NPDC1, MAN1B1, SRGN, TMEM255B, SORD2P, SLC39A13, CRELD1, ACO2, RMDN3,
NRN1, FXYD5, CYB5R1, SIL1, MYDGF, P4HB, RP11-115L11.1, PKP4, PTGER1, APMAP, RP11-309L24.6, HOXB5, EPHA2, ADARB1, HPCAL1, GADD45A, ATP6V1E1, EML2, HK2P1, MFSD2A, TM2D2, ATP1B3, BOK, FUCA2, RABGGTA,
ARHGEF28, CIB1, ZSCAN1, HOXB3, FAM174A, SLC7A2, IGSF8, RIMS1, CORO2A, PLXNA3, RNF181, ATP5MK, TP53I13, KRTAP1-1, GALNT2, PUS1, SPP1, ALKBH6, NOMO2, PDIA3, ACOT7, ALS2CL, PREB, RFNG, MYEF2,
TGFA, B3GAT3, RGS7, ATP6V0C, SNAPC1, RAPH1, TGFB2, TRAF4, ERLEC1, PSMD13, RABAC1, GALNT3, ATP6AP1, GSS, ITGA7, STAT4, TUBB2A, FAM174C, MTRNR2L1, CD276, DUS1L, MOGS, KCTD5, QPCTL, CUTA,
ZFYVE27, CREB3, ARSL, COPE, SCAMP3, MSR1, TMED9, TNFAIP1, PACC1, HOXB7, POMGNT1, BAG3, SLC52A2, MYL12A, ATP6V1H, PVR, CD59, CTD-2369P2.12, RER1, APLP1, BDNF, TMEM259, KIF1C, HYAL2, HOXB6,
IFI27L1, EXT2, SLC38A12, SIPA1L1, ATOSB, NOL6, RCN2, CD151, HOXB4, ICAM5, HSP90B1, COG1, ELOVL1, MTRNR2L10, NME1-NME2, RPN1, OR7E38P, NCLN, RHBDF2, CPSF1, DDR1, GPC1, TFPI2, CLEC11A, INHBB,
OSTM1, CLPTM1L, NDUFS5, RNASEK, BCAP31, TMEM106A, SHISA4, KIAA0319L, DEGS1, SLC1A1, PLPPR2, COX7A2, CHPF2, TMT1B, PDE11A, GALNT7, ARSB, C2CD2L, DOLPP1, LMF2, IVNS1ABP, SLC39A7, NECTIN3, B4GALT7, ASL,
PLOD3, KCNMB1, TNFRSF11B, RASSF7, PLAUR, ULBP2, CALR, DYNC1I1, MFSD11, ERP44, BCAR3, PRADC1, MANF, NOMO1, SLC35A2, TUSC3, PNP, FKRP, ATP13A1, FBXL6, DHX40P1, HK1, GLA, TMEM178B, SDF2L1,
DUS2, BST1, CCL26, MTND1P23, RP4-583P15.14, IRF6, ABHD12, ENTREP1, STK25, SLC27A4, EMC1, CKAP4, YIF1B, POFUT2, JKAMP, CHLSN, TXNDC15, PLAT, ATP6V0B, NECTIN2, UBA1, MTRNR2L11, SLC17A9, RP11-456N14.6, ITGB5

Down-regulated or lower (250):
AC096949.1 ADAM33 ADAMTSL3 AEBP2 ALDH1A2 ANKRD29 ARPIN B3GALT5 BEND6 BICRAL BKGD BMF BNC2 C14orf132 C2CD5 C4A CAMK1D CCDC117 CCDC146 CCDC169-SOHLH2 CCDC71L CCDC93 CCNB1IP1 CDK19 CEP19
CHURC1 CNTLN COL24A1 COL9A2 CRACR2B CRYBG1 CSPG4P5 CTB-60B18.22 CTD-2073O6.1 CTD-2576F9.1 CTDSP2 CYTL1 DCLK1 DCST2 DESI2 DPYSL2 DYNC2H1 EEF1A1P1 EEF1A1P10 EEF1A1P11 EEF1A1P12 EEF1A1P13 EEF1A1P14 EEF1A1P16 EEF1A1P17
EEF1A1P19 EEF1A1P22 EEF1A1P24 EEF1A1P25 EEF1A1P26 EEF1A1P27 EEF1A1P28 EEF1A1P29 EEF1A1P3 EEF1A1P30 EEF1A1P33 EEF1A1P36 EEF1A1P38 EEF1A1P4 EEF1A1P5 EEF1A1P6 EEF1A1P7 EEF1A1P8 EEF1A1P9 EIF3E EIF3L EIF4B EIF4BP7 ENOX2 EPC2
ERFE EVC FAXC FBL FBLN2 FTH1P20 FTH1P3 FTH1P5 GDAP1 GEM GLI3 GLUL GRIA1 GSC GUCY1B1 H6PD HAAO HAND2 HOXC4 IFI16 IRF2BPL IRS2 KDM7A KSR1 LAMA2
LBX2 LINC02210 LRFN5 LRRK1 LRRTM2 MAB21L1 MARCHF8 MED13L MED28 MESP2 MIER1 MLLT6 MMP1 MOCOS MRPL45 MSX1 MTURN N4BP2 NAMPT NBPF3 NEK9 NIBAN1 NOP56P1 NOP56P3 NPIPB6
NR1D2 NTF4 NTNG1 OCLN OLFM2 OR2A1 PARP11 PDCD7 PEX5L PHIP PINLYP PITX1 PLAGL2 PNPLA7 POFUT3 POLR1D PRDM16 PRICKLE2 PRKD3 PRMT6 PSIP1 PTER PTMAP5 PTPRU RAB15
RAB4A RAB8B RABL3 RIPOR3 RNF169 RNF38 RP11-104D3.2 RP11-1070B7.1 RP11-1070B7.2 RP11-211G3.2 RP11-278L15.6 RP11-390K5.1 RP11-439L8.2 RP11-553P9.1 RP11-641D5.1 RP4-612B15.2 RPL12 RPL12P15 RPL13AP5 RPL14 RPL17 RPL18A RPL21 RPL22 RPL23AP42
RPL26 RPL3 RPL31 RPL36A RPL3P1 RPL3P7 RPL5P24 RPL7 RPL7P1 RPL7P23 RPL7P32 RPS13 RPS14 RPS15A RPS23 RPS27 RPS3 RPS3AP25 RPS8 RPS9 RSL24D1 RSRC1 SAP30L SATB1 SBF2
SCAI SCML2 SENP1 SHOX2 SIN3A SIX1 SIX4 SLC1A2 SLC5A3 SMIM10L2A SNTB2 SNX9 SOHLH2 SOS1 SP1 SP4 SPRED2 STAG1 STAG2 STARD9 STX17 SYT7 TBC1D16 TBCEL TBL1X
TBX15 TBX18 TCP11L2 TDRP TFAP4 TFDP2 TGIF1 TMEM26 TMEM97 TNRC6B TRIM2 TRO UBXN7 USP51 WASF3 WDR19 XXBAC-BPG116M5.17 ZBTB26 ZBTB37 ZBTB44 ZMIZ1 ZNF236 ZNF573 ZNF843 ZNF853

Set: Tgfβ1-Mediated Mesenchymal Stromal Mds GSE107490 2
Study: GSE107490
